# MAFG (DataSet_02_189)

Organism: Homo sapiens
Source: KnockTF
Method: differential expression after knockdown or knockout of a transcription factor or cofactor; direction is not given

Most changed genes, in the source's order (500):
MARVELD2, LOC100240735, AUTS2, SATB1, OVCH1, B3GNT6, NACA4P, NOX1, CIMIP2C, KRT1, ST3GAL6, RARRES1, PLD4, CYP3A43, ZNF385D, CAGE1, UGT2B7, SORCS2, BMP7, FGF8, CP, TSGA10IP, TULP1, CXCR4, EFCAB5,
HSD17B7P2, PYY, DDC, ME3, HNF1A, SLC4A8, ACTL6B, FASLG, VEGFD, CORIN, CPA4, DND1, HLF, MARVELD3, OVCH2, CFHR1, DKFZp434J0226, CACNB4, CCNP, SGMS2, ARHGAP40, ABCG5, DUSP6, FOXI1, FAM3D,
DBIL5P2, TRIM39-RPP21, DCDC2, RBP1, MAP1LC3A, RASD2, BHLHE41, NCAN, GOLGA6C, INSC, GALNTL5, CD7, COL16A1, FAM149A, CA7, DTNA, PEDS1-UBE2V1, ASB2, SLC14A1, NPHP1, DPYSL4, TMEM121B, CYP26C1, CDKL4, TMC1,
TMEFF2, FUT6, DNASE1L3, ATP1A2, SH3BP4, PTPN14, DOK7, GLTPD2, KLK14, HBB, COL5A3, TSPAN1, ARHGEF4, RHBDL3, SLAMF8, ACTC1, ITIH3, SERPINF2, ODAPH, NCKAP5, LOC388242, SKAP1, CAPN8, NPY1R, SLA,
ALPL, FCER1A, SMO, XDH, SOX8, ITGA6, PROX1, MATN3, GABRB1, CBY2, CCDC149, SNHG28, BEST3, C12orf75, NPNT, MEI1, CDHR4, SAMD3, P4HA3, CFAP276, FNDC8, TNFRSF19, CHRM3, GLRA1, DDX4,
C3orf49, LGI3, APCDD1L, GOLGA8IP, CDH1, ATP4A, CCL25, OXGR1, SLC38A8, TG, MSMP, SPOCK1, FGL1, F3, ANO1, HOOK1, SPTBN5, SUSD4, NUP210L, FBLN7, ERG, CADM3, KLHDC8A, FAT3, CMKLR1,
OR2Z1, LCN12, TMEM212, SH2D5, OR2L13, ALPK2, GAB4, PRRT4, PCDHGC3, LOC63930, MTTP, H3C1, PLSCR2, KCNH3, BMP6, SLC1A7, KCNV2, CSDC2, ABCG4, VMO1, CRIP1, PSCA, ACKR5, KLRC4, SEPTIN3,
RAMP1, SLC26A3, NT5C1B, CCDC73, CRIP2, CD4, METTL27, CREB3L3, PRDM6, CYP2W1, FER1L4, PDGFRL, PDC, CYP27A1, CNTN5, FGF19, IHH, NCF1C, CTRB2, KRT27, GARIN2, CSRNP3, H3-5, UGT2B17, ANKRD35,
NACA2, CYP4F3, FGD4, WWTR1, MSMB, SPEF1, MYADML2, CAMK2B, FITM1, PROP1, ARSI, MRGPRE, ARMH1, MAP2, FZD3, LEFTY2, ZNF483, SNORA40, STPG4, PDLIM3, ADCY5, CMTM2, FIBCD1, SLC7A2, UPP2,
ISL1, MARCO, DNAH5, LMO3, HAL, MYBPC2, CABP7, RSPH6A, DTX4, GBP3, A4GNT, ARG1, RAB17, LRRN4, IL2RA, CCNJL, MSI1, TPH2, FAM163A, HABP2, ABCA9, EPHB1, ZDHHC1, KRT78, CHRNA9,
TRIM72, TAS1R2, CTAGE10P, SLC9A9, B3GALT5, POU3F1, CHRNG, ZNF667, DISP3, GIMAP1, DCAF8L1, STRC, GAS2L2, PKD1L3, NPFF, FAIM2, FBXW10B, COLQ, PRSS22, CTSW, NBEA, OCM, DNAJC5G, TIE1, HCK,
ITGA10, UGT1A6, OR6K3, TNF, PRTG, SIGLEC7, H1-0, ABCA10, ATP2C2, EDN1, TECTA, APOA4, RTN1, NLRC5, H2BC1, JAML, ADAMTS9, ADAMTSL1, KLRC3, SCRT1, PPP1R1B, ROBO1, ABCC11, CGN, HSPA12A,
MAGEA9, CHRNA1, PITX2, NOXO1, PRODH2, DPEP1, C7orf33, IGSF22, SPP1, NRN1, SORL1, SPATA12, CATSPER4, MDGA2, CALML6, FBXO16, LRAT, TACC2, CLLU1-AS1, RPL23P8, ASIP, TEKTIP1, VCAN, FRY, SCGN,
MEFV, RASAL3, SLC5A5, RASAL1, SLC26A8, LDB3, IL17C, GRM4, POSTN, VRTN, CBLIF, GCM1, ZNF365, FGF7, FNDC7, XCL1, EGFR, TUBA3E, SVOPL, CIMAP2, CTRC, GARIN4, CLDN1, LRRC2, FBXW12,
F2RL1, C8orf48, LRFN5, TTC16, MFSD2A, ADAMTS20, SLC26A9, LINC02915, ZDHHC22, PCLO, TMPRSS6, CACNA1E, LRRC10, LOC440700, KRTAP5-9, ABCC6P1, SLC4A9, CD101, CLEC4A, CLIP4, MMP25, IL4I1, GPX2, PRAP1, IGFL4,
PCYT1B, ANKRD53, ACMSD, CDC42EP5, CGB7, DISP2, LDB2, LOC284788, PADI4, TTC22, COL23A1, SYT1, GZMB, EYA1, BEST4, TFF3, PDE9A, KLHL30, NPR1, HMX2, SMCR5, LOC338963, MAGEA5P, LRATD2, DBIL5P,
FBN3, TBC1D3C, CD200R1L, CARMIL1, ALDH7A1, MB, MRO, ADAMTS17, ACTG2, CFAP100, RANBP3L, LINC02145, ENAH, SH3D19, LGALS4, CRHR1, ZFP42, PKD2L1, MYBPHL, SDC2, CCDC85A, EMX1, PCDHGA11, GALR2, ANO2,
SYT13, GNRH2, LTC4S, ARTN, PGM5, ZNF781, TMEM132A, IYD, NAV3, LAMB4, SLC6A2, ENTREP2, TRPV4, UST, GABRG2, GRIA2, MYH2, USP6, KL, IL33, PAQR5, IL17RD, SFRP2, RGR, ST14,
KCNE4, ROBO4, FAM167A, PROM2, CACNA2D3, IL24, SYNPO2L, TMIGD2, REPS2, SNTB1, C19orf18, ATP8B5P, CHRM2, NLRP10, RFX6, ANKS1B, CARMIL3, EFCAB6, FAM9C, C9orf153, SEMA4D, DPYD, SIRPB2, DTHD1, LHFPL5,
KCNRG, DIO1, HLA-L, CLLU1, DGCR5, PRSS50, PSG4, ZNF516, DUSP15, C9orf43, KLK4, H3C7, IL1R2, CSF2, NKD1, TFF1, CALY, IL10, NBL1, ADAP2, DNM3, KIF4B, GNAT2, CCR9, RBM44
